Set: BC-10-OR76_1uM
Species: Homo sapiens
Database: Harmonizome dataset NIBR DRUG-seq U2OS MoA Box Gene Expression Profiles
Description: Dose=1uM, Methyl 3-(2-amino-5-nitro-3-phenylmethoxyphenyl)prop-2-ynoate (Novartis, 124096575)
Link: https://pubchem.ncbi.nlm.nih.gov/compound/124096575
Set type: drug perturbation
Association: gene-drug perturbation associations by differential expression of gene following drug perturbation
Measurement: gene expression by RNA-seq

Increased expression (8):
UQCR10, WDR13, TMSB10, RPL35, SF3B6, SPRR2D, SPCS1, UBA52
